# CCNB1

Organism: Homo sapiens
Source: Harmonizome dataset CM4AI KOLF21J CRISPRi Gene Perturbation Atlas
Set type: gene perturbation
Association: gene-gene perturbation associations by differential expression of gene A following perturbation of gene B
Measurement: gene expression by RNA-seq

cyclin B1. The protein encoded by this gene is a regulatory protein involved in mitosis. The gene product complexes with p34(cdc2) to form the maturation-promoting factor (MPF). Two alternative transcripts have been found, a constitutively expressed transcript and a cell cycle-regulated transcript, that is expressed predominantly during G2/M phase. The different transcripts result from the use of alternate transcription initiation sites. [provided by RefSeq, Jul 2008] (NCBI Entrez Gene Database, 891)

Increased expression (297):
GYPE, MROH7, HTR1E, MROH6, ARHGAP9, WDR72, TLR2, SNX22, LY96, GLRB, SI, MUC19, OR6A2, PGAM2, NYAP1, JOSD2, MOGAT1, CATSPERQ, EFHB, APOB, HCLS1, KCNIP3, CPB2, TMPRSS5, ANXA8,
IL17C, RHCG, FGF4, SEZ6L, SCN4B, ANKRD42-DT, CBFA2T3, RHOJ, COMMD3, H2BC13, CD247, RSPH4A, C1orf202, GHRH, GLB1L, GADL1, F7, PNLDC1, CACNB3, CA7, SHC2, LMO1, OSBPL7, PAX6, CACNA1I,
EPHX4, DMRTC1B, GPR21, TAL2, CDKN2B, ACADS, IL2RA, GALR3, ETV2, FAM181B, PRR22, PRDM1, HES2, TBX22, TLDC2, CCDC83, LRRC61, ACADL, ZC2HC1B, WNT8B, TMEM184A, SPDEF, HLA-DRB1, GPR78, LGR6,
HEPHL1, BLOC1S3, CFAP144, ABCC11, KCND3, SPATC1, UBE2QL1, IL16, BEST3, ASIC3, STARD6, BARX2, EXOC3L1, SLC2A9, SLC2A5, SPATA31C2, GREP1, CFAP73, TMEM225B, MEIOSIN, ERFE, GOLGA6L7, PROP1, TAS2R60, PNLIPRP1,
MGAT4B, GJD3, SCRT2, DSG1, A4GALT, TNFRSF6B, ZEB2, GLUD2, MBLAC1, SERPINE3, PGBDF, CNTNAP4, TOMM20L, RASSF10, CCDC13, EGFLAM, ABCC3, TNFRSF18, ERVFRD-1, EDAR, TRIM60, PTPRH, PRB2, OASL, SCRG1,
MEP1B, HLF, FREM3, LANCL3, GAGE10, ZNF547, POU4F1, PTF1A, OTUB2, C11orf16, SPINK9, FAIM2, NBPF20, PFN4, CREG2, ZNF540, FAM163A, GLOD5, KLHDC1, IGFBP7, LCNL1, EXTL1, ZNF541, THBD, EPGN,
AQP9, TSLP, ANKRD63, HUS1B, GABRR1, CSF1R, EMILIN1, ZFP92, RELN, CD200R1, SIRPG, CHRNA9, ITGB7, CTXN2, VSTM1, ITGAM, EPHA8, ACSBG2, PCDH12, FIBIN, DRD4, PCDHGA4, QRFP, APBB1IP, TCAP,
SLC38A3, DAPL1, P2RY13, MUC16, FGB, KRTAP5-11, SERPINB8, CPO, MAPK8IP2, TMEM150B, TSPAN32, KCNA5, PPY, KMO, ABHD1, PIK3C2G, ADAM18, JPH2, BATF2, ARHGAP40, TAF7L, TULP2, STMND1, C22orf31, OR2H2,
FCER1G, IFITM10, KCNK7, MB, KCTD4, SLC17A6, DACT3, SLC34A2, PCDHGB5, TUBB8, GBA3, DES, LRRC32, ACSM3, FOXO6, GP1BB, GPR18, NUAK2, ANG, POMC, TMEM269, MAP7, PUDP, RIOK2, HACD1,
CORO1A, GRIN2A, ADPRH, ALDH2, SLC19A2, MAK, GPX4, GSS, REXO4, NDUFA11, ERCC2, ZNF322, CSMD2, EXD3, NOM1, SALL1, CHN2, SERTAD3, ELOVL6, POLR1D, TFDP2, MED24, TMED8, CA4, PABPC1L2B,
NRBP2, C6orf52, CNTD1, AKR1D1, RUMY2, POU3F4, SCARA3, PARP10, ZNF799, DNAAF4, PSMB2, SLCO2A1, ALS2CL, SF3B6, ANKFN1, GRB10, DCAF12, ANKRD27, USP6, SPIN3, BAX, INTS8, LHFPL5, BABAM1, TMEM18,
INSIG2, HDX, SNRPD1, ACTG1, PRDX1, SLC35F5, SIRT5, IDH2, ADGRD1, STX3, EIF3A, ASPHD2, CHCHD2, CCNT2, ATP5PB, SLC22A4, DGAT2, MATN4, LEAP2, ACHE, KLHL26, VSTM4

Decreased expression (125):
- ALKBH6 (alkB homolog 6, nucleotide demethylase)
- POPDC1 (popeye domain cAMP effector 1)
- GAL3ST4 (galactose-3-O-sulfotransferase 4)
- GLRA2 (glycine receptor alpha 2)
- LYG1 (lysozyme g1)
- BCO2 (beta-carotene oxygenase 2)
- CDC42EP5 (CDC42 effector protein 5)
- RHOU (ras homolog family member U)
- PM20D1 (peptidase M20 domain containing 1)
- DHDH (dihydrodiol dehydrogenase)
- SAXO2 (stabilizer of axonemal microtubules 2)
- MITF (melanocyte inducing transcription factor)
- KCNMB1 (potassium calcium-activated channel subfamily M regulatory beta subunit 1)
- C19orf38 (chromosome 19 open reading frame 38)
- ADAMTSL4 (ADAMTS like 4)
- HPGD (15-hydroxyprostaglandin dehydrogenase)
- DNAJC28 (DnaJ heat shock protein family (Hsp40) member C28)
- ECM1 (extracellular matrix protein 1)
- VEGFC (vascular endothelial growth factor C)
- KIF12 (kinesin family member 12)
- ARID5A (AT-rich interaction domain 5A)
- LHX6 (LIM homeobox 6)
- PADI4 (peptidyl arginine deiminase 4)
- ZNF296 (zinc finger protein 296)
- DNAJB7 (DnaJ heat shock protein family (Hsp40) member B7)
- CNDP1 (carnosine dipeptidase 1)
- GOLGA6C (golgin A6 family member C)
- GJC3 (gap junction protein gamma 3)
- GNMT (glycine N-methyltransferase)
- ABCG2 (ATP binding cassette subfamily G member 2 (JR blood group))
- CNTN3 (contactin 3)
- SHROOM1 (shroom family member 1)
- SPI1 (Spi-1 proto-oncogene)
- CADM3 (cell adhesion molecule 3)
- SAPCD1 (suppressor APC domain containing 1)
- PATL2 (PAT1 homolog 2)
- SMPD3 (sphingomyelin phosphodiesterase 3)
- SOX21 (SRY-box transcription factor 21)
- SCG2 (secretogranin II)
- SLC16A13 (solute carrier family 16 member 13)
- MSR1 (macrophage scavenger receptor 1)
- HRH1 (histamine receptor H1)
- TOR4A (torsin family 4 member A)
- ZFC3H1 (zinc finger C3H1-type containing)
- PTPN18 (protein tyrosine phosphatase non-receptor type 18)
- RBM11 (RNA binding motif protein 11)
- ZC3H7B (zinc finger CCCH-type containing 7B)
- TANGO6 (transport and golgi organization 6 homolog)
- ARFIP2 (ARF interacting protein 2)
- RRAS (RAS related)
- TMEM150C (transmembrane protein 150C)
- PTCD1 (pentatricopeptide repeat domain 1)
- LGALS8 (galectin 8)
- EPHA1 (EPH receptor A1)
- XG (Xg glycoprotein (Xg blood group))
- ZNF764 (zinc finger protein 764)
- DIO2 (iodothyronine deiodinase 2)
- KCTD15 (potassium channel tetramerization domain containing 15)
- TRIM39 (tripartite motif containing 39)
- SLC12A9 (solute carrier family 12 member 9)
- ENDOD1 (endonuclease domain containing 1)
- NOSIP (nitric oxide synthase interacting protein)
- ZNF718 (zinc finger protein 718)
- PAPPA2 (pappalysin 2)
- ZNF845 (zinc finger protein 845)
- FBXL18 (F-box and leucine rich repeat protein 18)
- TACR1 (tachykinin receptor 1)
- SMC1A (structural maintenance of chromosomes 1A)
- BEX1 (brain expressed X-linked 1)
- BBS10 (Bardet-Biedl syndrome 10)
- PIGG (phosphatidylinositol glycan anchor biosynthesis class G (EMM blood group))
- SLC10A4 (solute carrier family 10 member 4)
- BCL6B (BCL6B transcription repressor)
- FAM43A (family with sequence similarity 43 member A)
- NUDT17 (nudix hydrolase 17)
- CRABP2 (cellular retinoic acid binding protein 2)
- SETDB1 (SET domain bifurcated histone lysine methyltransferase 1)
- SUV39H1 (SUV39H1 histone lysine methyltransferase)
- ELOVL1 (ELOVL fatty acid elongase 1)
- ABCD4 (ATP binding cassette subfamily D member 4)
- ARL14EP (ARF like GTPase 14 effector protein)
- PAXIP1 (PAX interacting protein 1)
- CYBA (cytochrome b-245 alpha chain)
- MEX3A (mex-3 RNA binding family member A)
- RETREG2 (reticulophagy regulator family member 2)
- ZFP41 (ZFP41 zinc finger protein)
- ZNF684 (zinc finger protein 684)
- SPPL2B (signal peptide peptidase like 2B)
- RNASEH2A (ribonuclease H2 subunit A)
- ZNF790 (zinc finger protein 790)
- VWA8 (von Willebrand factor A domain containing 8)
- AGMO (alkylglycerol monooxygenase)
- SLX4IP (SLX4 interacting protein)
- VWCE (von Willebrand factor C and EGF domains)
- CEBPZOS (CEBPZ opposite strand)
- SPTAN1 (spectrin alpha, non-erythrocytic 1)
- RALGPS1 (Ral GEF with PH domain and SH3 binding motif 1)
- PCSK7 (proprotein convertase subtilisin/kexin type 7)
- BCL9L (BCL9 like)
- AK3 (adenylate kinase 3)
- TMEM161B (transmembrane protein 161B)
- PSMD2 (proteasome 26S subunit ubiquitin receptor, non-ATPase 2)
- CRYBG3 (crystallin beta-gamma domain containing 3)
- EPHB1 (EPH receptor B1)
- SUPT5H (SPT5 homolog, DSIF elongation factor subunit)
- NAP1L4 (nucleosome assembly protein 1 like 4)
- BACH1 (BTB domain and CNC homolog 1)
- CYP2R1 (cytochrome P450 family 2 subfamily R member 1)
- SBF2 (SET binding factor 2)
- ERVK3-1 (endogenous retrovirus group K3 member 1)
- FMO4 (flavin containing dimethylaniline monoxygenase 4)
- CYB5D1 (cytochrome b5 domain containing 1)
- MSL1 (MSL complex subunit 1)
- CGREF1 (cell growth regulator with EF-hand domain 1)
- PTDSS1 (phosphatidylserine synthase 1)
- SRGAP2B (SLIT-ROBO Rho GTPase activating protein 2B)
- ZNF574 (zinc finger protein 574)
- PRAF2 (PRA1 domain family member 2)
- NELL2 (neural EGFL like 2)
- ASPHD1 (aspartate beta-hydroxylase domain containing 1)
- CAPNS1 (calpain small subunit 1)
- MAP1S (microtubule associated protein 1S)
- ARCN1 (archain 1 coat protein complex I subunit delta)
- DHX34 (DExH-box helicase 34)
- MCM4 (minichromosome maintenance complex component 4)
